AA-01-PS31_0.01uM
Homo sapiens, Harmonizome dataset NIBR DRUG-seq U2OS MoA Box Gene Expression Profiles

Dose=0.01uM, US10336774, Example 52, SHP2 allosteric inhibitor targeting PTPN11 (Novartis, 118247752)

Link: https://pubchem.ncbi.nlm.nih.gov/compound/118247752
Set type: drug perturbation
Association: gene-drug perturbation associations by differential expression of gene following drug perturbation
Measurement: gene expression by RNA-seq

Increased expression (5):
- JPT1 (Jupiter microtubule associated homolog 1)
- HSP90AB1 (heat shock protein 90 alpha family class B member 1)
- APRT (adenine phosphoribosyltransferase)
- LSM7 (LSM7 homolog, U6 small nuclear RNA and mRNA degradation associated)
- CPSF4 (cleavage and polyadenylation specific factor 4)
